# LJP005 MDAMB231 24H-crizotinib-1.11

Organism: Homo sapiens
Source: Enrichr library LINCS L1000 Chem Pert
Set type: genes differentially expressed after treatment with a drug or compound
Resource: https://clue.io/

Up-regulated or higher (16):
CLU GCLC LEF1 MAP7 MMP7 NUPR1 ORAI3 PBXIP1 PEG10 RARRES1 RBKS RGS2 SAT1 TRPS1 TSC22D3 TXNIP

Down-regulated or lower (5):
- CRISP3 (cysteine rich secretory protein 3)
- DHRS2 (dehydrogenase/reductase 2)
- DTL (denticleless E3 ubiquitin protein ligase adapter)
- KIF14 (kinesin family member 14)
- TPR (translocated promoter region, nuclear basket protein)
